Organism: Homo sapiens
Source: Enrichr library RummaGEO DrugPerturbations 2025
Set type: genes differentially expressed after treatment with a drug or compound
Resource: https://rummageo.com/

Up-regulated or higher (1284):
AADAC, ABAT, ABCA1, ABCA12, ABCA6, ABCA7, ABCC2, ABCC4, ABCC6, ABHD12, ABLIM3, ACACB, ACBD5, ACD, ACE2, ACER2, ACOT13, ACP5, ACSF2, ACSL5, ACSL6, ACTA1, ACTL8, ACVR2B, ADAM10,
ADAR, ADGRA3, ADGRE1, ADGRL4, ADI1, ADNP, AGAP3, AGBL2, AIFM1, AK3, AK9, AKAP6, AKR1B1, AKR1B10, AKR1C1, AKR7A2, AKR7L, ALDH1A1, ALDH1A2, AMDHD2, AMFR, AMN1, AMPD3, ANGEL1, ANGPTL7,
ANKRA2, ANKRD10, ANKRD16, ANKRD18A, ANKRD30B, ANKS1A, AP1G2, AP5M1, APH1B, APOA1, APOBEC3C, APOBEC3H, APOC2, APOL1, AQP11, AQP3, AQP9, ARG2, ARHGAP24, ARHGAP27, ARHGAP42, ARHGAP6, ARHGEF28, ARHGEF3, ARHGEF6,
ARL15, ARL6IP1, ARL8B, ARMC9, ARMCX5-GPRASP2, ARMH1, ARPC1B, ARRDC2, ARV1, ASAH1, ASF1A, ASPDH, ASTN2, ATF7IP, ATG13, ATP1B1, ATP2A3, ATP2B4, ATP6V0D1, ATP6V0E1, ATP6V1A, ATP6V1F, ATP6V1H, ATRX, AUH,
AVPI1, AZIN2, B2M, B3GAT3, B4GAT1, BAALC, BACH2, BAX, BBC3, BBS9, BCAP31, BCAS3, BCL11B, BCL2L11, BCL2L13, BCL2L2-PABPN1, BCORL1, BECN1, BEX2, BGLAP, BHMT2, BLOC1S2, BLOC1S4, BLTP2, BMAL1,
BMP7, BNIP3L, BORCS6, BORCS7, BROX, BTG1, BTG2, C10orf90, C11orf52, C11orf71, C19orf33, C19orf38, C1GALT1C1L, C1QL3, C20orf96, C2orf15, C3orf80, C4A, C4orf33, C4orf36, C6orf120, CA3, CA5B, CABYR, CACHD1,
CACNB3, CALCRL, CALHM3, CALHM6, CAPN5, CAPRIN2, CASD1, CASP12, CATSPERE, CBX7, CCDC121, CCDC136, CCDC160, CCDC184, CCDC191, CCDC28A, CCDC50, CCDC51, CCDC68, CCDC69, CCDC77, CCDC87, CCDC90B, CCDC97, CCDC9B,
CCL13, CCL28, CCL5, CCL8, CCNG1, CCNG2, CCNO, CCR1, CD19, CD226, CD247, CD40, CD46, CD99L2, CDC40, CDC42BPG, CDC42EP4, CDH15, CDH17, CDH23, CDK19, CDK5, CDKN1C, CDKN2A, CDKN2B,
CDO1, CDPF1, CDS2, CDX1, CEACAM1, CELF5, CEP112, CEP19, CEP250, CES2, CFAP20DC, CFAP45, CFH, CGNL1, CHDH, CHEK2, CHI3L1, CHIC1, CHMP1B, CHMP5, CHRM5, CHST2, CHST7, CIMAP3, CIMIP2B,
CITED4, CLCN3, CLCN4, CLCN7, CLDN5, CLDND2, CLIC5, CLIC6, CLIP4, CLN3, CLN5, CLSTN3, CMPK2, CNIH4, CNOT6L, COL17A1, COL24A1, COL9A2, COQ7, COQ8A, COQ9, CORO6, COX14, COXFA4L3, CPA6,
CPEB1, CPNE1, CPSF2, CPT1C, CRABP1, CRADD, CREBRF, CREG2, CRMP1, CROT, CRTAP, CRYBG1, CSF3, CSGALNACT1, CST1, CTAG1B, CTAG2, CTBS, CTNS, CTSD, CTSL, CTSO, CUL4B, CXCL10, CXCL13,
CXCR6, CYB561A3, CYB5R1, CYB5R4, CYP11A1, CYP2U1, CYP3A7-CYP3A51P, CYSRT1, CYTH1, DAZL, DBT, DCAF11, DCAF4L2, DCAF8, DCDC2C, DDB1, DDB2, DDR1, DDX43, DDX60L, DENND10, DENND4C, DEPDC7, DGAT2, DHDDS,
DHDH, DHRS7, DHX32, DHX40, DLEC1, DNAAF19, DNAJC28, DNALI1, DNASE2, DNER, DOCK3, DOK2, DPEP3, DPY30, DRC3, DRD4, DTNA, DUS4L, DUSP28, DUSP4, DYNC2LI1, DYNLT3, DYRK1B, DZIP3, ECE1,
EDA2R, EDEM2, EFCAB12, EFHC1, EFR3B, EGF, EGLN1, EID2B, EIF2AK4, EIF4E3, ELF3, EN2, ENC1, ENG, ENO3, EOGT, EPB41, EPHX1, EPS8L1, EPX, ERCC5, ERO1A, EVI2B, EXD2, EXOC3L1,
EXPH5, EXTL1, FAH, FAM133A, FAM13C, FAM167B, FAM171A2, FAM222B, FAM227B, FAM234B, FAM53B, FAM90A24, FANK1, FASN, FAXDC2, FBF1, FBLN1, FBXL19, FBXO10, FBXO32, FBXO33, FBXO6, FBXW2, FBXW4, FBXW7,
FDXACB1, FDXR, FER1L6, FERMT3, FGD6, FGF17, FGGY, FGR, FHAD1, FHIT, FLG2, FLYWCH1, FMC1-LUC7L2, FMN2, FMO1, FMR1NB, FNDC3A, FNIP1, FOCAD, FOXK1, FOXL1, FOXL2, FOXO4, FOXS1, FSBP,
FTH1, FTL, FUCA1, FUCA2, FUNDC1, FXYD3, FYB1, FZD9, G3BP2, GAB2, GABARAPL1, GABARAPL2, GALM, GALNT11, GALNT18, GAS2, GASK1B, GBA1, GBP4, GCHFR, GCLC, GDA, GDE1, GDF15, GGA3,
GGT1, GLB1, GLB1L, GLDC, GLI3, GLMP, GLUL, GNA15, GNB5, GNG11, GNPDA1, GNPTAB, GNPTG, GNS, GOLGA6L4, GPD1L, GPNMB, GPR137, GPR137B, GPR153, GPR84, GPRC5A, GPRC5B, GPRC5C, GPX1,
GPX3, GRB7, GREB1, GRM1, GRM3, GSDMC, GSTO1, GTF2I, GTF2IRD1, H1-10, H1-2, H2AB2, H2AC11, H2AC25, H2AC4, H2AC6, H2AJ, H2BC11, H2BC12, H2BC15, H2BC21, H2BC4, H2BC5, H2BC9, H3-7,
H3C13, H3C7, H4C15, HACD4, HAS3, HBP1, HCAR1, HDAC5, HECA, HEPACAM, HERC5, HERC6, HES2, HESX1, HEXB, HGSNAT, HHAT, HHIPL2, HHLA1, HIP1R, HLA-DMA, HLA-DPA1, HLA-E, HLA-F, HLTF,
HMG20B, HMGB3, HMGCL, HMGN5, HPCA, HS1BP3, HSBP1L1, HSD11B1L, HSD17B11, HSPA4L, HTR2C, HVCN1, HYAL2, IDS, IER5, IFFO1, IFI30, IFI44, IFI6, IFIT1, IFIT2, IFITM1, IFITM3, IFNAR1, IFT70A,
IGF1R, IGFBP6, IGLON5, IGSF6, IL10RA, IL13RA1, IL13RA2, IL18, IL18BP, IL33, IL4I1, ING4, INMT, INPP5D, INTS12, INVS, IP6K2, IPMK, IRAK2, IRF2BPL, ISCU, ISG15, ISG20, ISOC1, ITFG1,
ITGB7, ITM2B, ITPRID2, JKAMP, JMJD1C, JUP, KBTBD3, KCNAB2, KCNC1, KCNE3, KCNE4, KCNS1, KHDC1L, KIAA0319L, KIAA0513, KIF16B, KIF20B, KIF3C, KIF5C, KLB, KLC4, KLHDC9, KLHL21, KLHL24, KLHL32,
KLK11, KLLN, KLRG1, KPNA5, KRT23, KTN1, KYAT1, KYNU, LAMA4, LAMC2, LANCL1, LCNL1, LCORL, LDB2, LDB3, LGALS12, LGALS3BP, LGALS7B, LGALS8, LGALS9, LHB, LHFPL2, LITAF, LMBR1L, LMBRD1,
LOC102724023, LPAR6, LPCAT3, LRATD2, LRP11, LRRC18, LRRC20, LRRC32, LRRC49, LRRC51, LRRC66, LRRK2, LRRTM2, LTF, LY6D, LY6E, LYNX1, LYNX1-SLURP2, LYPD3, MAEA, MAGEA4, MAGEA9B, MAGEB2, MAGEC1, MAN1C1,
MANBA, MAP1LC3B, MAP2K6, MAP3K20, MAP3K21, MAP3K4, MAPRE2, MARCHF2, MARF1, MAST4, MBD5, MBTD1, MCF2, MCOLN1, MCTP1, MDM2, MEGF9, MEP1B, METTL14, METTL25B, METTL4, METTL8, METTL9, MIMS2, MINDY1,
MINK1, MINPP1, MKRN1, MLLT3, MMACHC, MMP11, MMP13, MMP9, MOBP, MPP2, MPP3, MRPL49, MRPS14, MRPS6, MSL3B, MSLN, MTFMT, MTIF3, MTMR14, MUC15, MUC19, MX1, MXD4, MYADML2, MYD88,
MYEOV, MYO18B, MYO7A, MYOC, MZF1, NAMPT, NAT8, NATD1, NBDY, NBEA, NBPF14, NBR1, NCCRP1, NCOA7, NDRG3, NDUFA2, NDUFB4, NECTIN4, NEDD4L, NELL2, NFE2, NGFR, NHLRC4, NINJ1, NINL,
NKAIN4, NKAPL, NKIRAS1, NKPD1, NMBR, NMNAT3, NOTCH2NLB, NOTCH2NLC, NOTUM, NPB, NPC1L1, NPC2, NPEPPS, NPR1, NQO1, NR4A3, NRDE2, NRL, NT5DC1, NTAN1, NTHL1, NTN5, NUDT4B, NUDT5, NUDT7,
NUDT9, NUMA1, NXT2, NYNRIN, OAF, OARD1, OAS2, OASL, OCIAD2, ODAD4, OFD1, OGA, OGDHL, OGFRL1, OMG, OPRK1, OPRL1, OPTN, OR6C74, OR7A17, ORAI3, OSBPL1A, OSBPL8, OTUD7B, P4HA3,
P4HTM, PABIR3, PAFAH1B3, PAGE2, PAGE2B, PAIP1, PAPLN, PAPSS2, PAQR3, PARP14, PARP4, PBXIP1, PCARE, PCCA, PCDHB13, PCDHB16, PCDHGA4, PCDHGA7, PCDHGB3, PCDHGC5, PCK1, PCLO, PCYOX1, PDE4C, PDK3,
PDZD7, PEBP1, PECAM1, PERP, PEX12, PFKFB2, PFKM, PGAP1, PGPEP1, PHETA1, PHF1, PHF21A, PHF3, PHF7, PHGDH, PHLDA3, PHTF1, PHYH, PID1, PIK3IP1, PIK3R3, PILRA, PILRB, PIM2, PIM3,
PINK1, PIP4K2C, PIP5KL1, PKM, PLA2G4C, PLCD3, PLCD4, PLCG1, PLCH2, PLEKHA5, PLEKHG1, PLEKHG7, PLEKHO1, PLEKHS1, PLIN4, PLPP1, PLPP2, PLPP6, PLS1, PLSCR4, PLXNB1, PLXNB2, PMFBP1, PML, PNKD,
PNMA5, PNPLA4, PNPLA7, PODXL, PON2, PON3, POU5F1B, PPM1D, PRB3, PRCP, PREX2, PRICKLE2, PRKCQ, PRKCSH, PROCR, PRR15, PRR20G, PRSS16, PRSS35, PRXL2A, PSEN1, PSEN2, PSG1, PSG8, PSG9,
PTCH1, PTCHD4, PTGDR, PTGDS, PTGES, PTGFRN, PTH2R, PTPN22, PTPN5, PTPRU, PTRHD1, PTTG1IP, RAB27B, RAB29, RAB37, RAB40A, RAC2, RAP1GAP, RASGEF1A, RASL11B, RAVER2, RB1CC1, RBM47, RC3H1, RCBTB1,
RCBTB2, RCC1L, RCOR2, RDH16, REDIC1, REPS2, RESF1, REST, RETREG1, RETREG2, RETREG3, REXO2, RFPL4B, RFTN2, RFX5, RGL2, RGS1, RGS2, RGS6, RGS8, RHBDD2, RHOF, RHOH, RHOQ, RIGI,
RIMBP3, RIN2, RINL, RNASE10, RND2, RNF103, RNF122, RNF13, RNF130, RNF138, RNF144A, RNF19B, RNF24, RNF38, RNF44, RNMT, ROBO3, ROBO4, RPL17-C18orf32, RPL3L, RPS6KA1, RRAD, RRAGB, RRAGD, RRM2B,
RSAD2, RSPH3, RTN2, RTTN, RUFY1, RUNX2, RUNX3, S100P, SAMD14, SAMHD1, SAMTOR, SAP30, SARAF, SATB1, SAV1, SBK3, SBSPON, SCAMP1, SCARB2, SCD5, SCG5, SCGB2B2, SCN2A, SCNN1A, SCRN1,
SCRT1, SDC1, SDCBP, SDF2, SDHA, SEC14L2, SEC31B, SELENOH, SELENON, SELPLG, SEMA4B, SEMA4F, SEMA6A, SEPTIN1, SERINC1, SERPINA1, SERPINB5, SERPINB6, SERPIND1, SESN1, SESTD1, SFRP1, SFTPA2, SGPP2, SH2B3,
SH2D3C, SH2D6, SH3BGRL2, SH3KBP1, SHCBP1L, SHPK, SIX3, SIX5, SKIC3, SKP1, SLC10A5, SLC11A1, SLC11A2, SLC13A3, SLC16A4, SLC17A7, SLC22A23, SLC25A29, SLC25A37, SLC2A11, SLC35A5, SLC35E2B, SLC35E3, SLC38A11, SLC38A3,
SLC39A11, SLC46A3, SLC49A4, SLC4A11, SLC4A8, SLC5A12, SLC6A17, SLC6A6, SLC6A8, SLC7A4, SLC7A6OS, SLC7A8, SLC9A1, SLC9A8, SLCO2B1, SLCO3A1, SLU7, SMARCA5, SMG7, SMIM10L2B, SMPD1, SNAPC3, SNCAIP, SNRPN, SNX10,
SNX13, SORBS1, SOS1, SOWAHA, SP100, SP140, SP8, SPA17, SPAAR, SPACA6, SPAG17, SPANXA2, SPATA13, SPATA18, SPATA24, SPATA6, SPATA7, SPG11, SPINT1, SPIRE2, SPMAP2L, SPMIP4, SPPL3, SQSTM1, SREBF1,
SRGAP2, SRGAP2B, SSX1, SSX2, ST8SIA4, STAB1, STAMBP, STAT1, STAT2, STATH, STK4, STN1, STOM, STON1, STRADB, STRIP2, STXBP3, SUFU, SUGCT, SULF2, SUN3, SVIL, SWSAP1, SYCE1, SYN3,
SYNJ2BP, SYNM, SYNRG, SYPL2, SYT1, SYTL1, SYTL5, TAB2, TAC1, TACC2, TACR1, TAF7, TAF7L, TAPBP, TAS2R19, TATDN3, TBC1D17, TBC1D30, TBCK, TCAIM, TCHH, TDO2, TEAD2, TEX13C, TEX29,
TF, TFB1M, TFPI, TFPI2, TGFB3, THAP6, THRB, TIA1, TIMP1, TK2, TLK1, TLR5, TLR6, TM4SF20, TM7SF3, TMED1, TMED5, TMEM100, TMEM107, TMEM123, TMEM126B, TMEM135, TMEM140, TMEM150C, TMEM158,
TMEM187, TMEM198, TMEM245, TMEM255B, TMEM273, TMEM35A, TMEM44, TMEM52B, TMEM59, TMEM64, TMEM68, TMEM74B, TMEM86A, TMEM94, TMSB15C, TNFRSF10C, TNFRSF4, TNIK, TNIP1, TNK1, TOB1, TOX2, TP53BP1, TP53I3, TP53INP1,
TPGS2, TPRG1L, TRAF1, TRAM1L1, TRIM22, TRIM25, TRIM5, TRIM55, TRMT1L, TSEN34, TSGA10, TSKS, TSPAN1, TSPAN10, TSPAN11, TSPAN3, TSPAN6, TSPYL1, TSPYL5, TSPYL6, TTC21A, TXLNB, TXNIP, TYROBP, TYRP1,
UBALD2, UBAP2, UBB, UBC, UBE2H, UBE2Z, UBE4B, UBQLNL, UCN, ULK1, UMAD1, USF3, USP22, USP28, USP30, USP48, UVRAG, VAC14, VAMP1, VAMP8, VASH1, VEGFB, VEGFD, VGF, VGLL4,
VMA22, VNN1, VPS18, VPS33A, VPS39, VPS41, VPS8, VSIG10L, VWA7, VWCE, VWDE, WASHC2C, WASHC5, WBP1, WBP2, WDR48, WFDC12, WIPI2, WNK1, WNT9A, WWP1, XAGE1A, XKRX, XPC, XRN2,
YPEL5, ZBED8L, ZBTB14, ZBTB25, ZC2HC1C, ZC3H12C, ZC3H12D, ZC4H2, ZCCHC12, ZCCHC2, ZCCHC24, ZER1, ZFAND6, ZFP90, ZFP92, ZFYVE1, ZFYVE26, ZFYVE27, ZIC4, ZKSCAN2, ZMYM2, ZMYND8, ZNF135, ZNF211, ZNF219,
ZNF221, ZNF225, ZNF227, ZNF248, ZNF268, ZNF280C, ZNF300, ZNF365, ZNF385A, ZNF397, ZNF429, ZNF436, ZNF440, ZNF470, ZNF483, ZNF490, ZNF521, ZNF528, ZNF534, ZNF560, ZNF578, ZNF582, ZNF610, ZNF618, ZNF667,
ZNF682, ZNF76, ZNF776, ZNF792, ZNF816, ZNF821, ZNF860, ZNF91, ZSCAN2

Gene list: GSE216757 4 V 1 DECITABINE HUMAN
Study: GSE216757
